khellin-2004
Homo sapiens, Harmonizome dataset CMAP Signatures of Differentially Expressed Genes for Small Molecules

Set type: small molecule perturbation
Association: gene-small molecule associations by differential expression of gene following small molecule perturbation
Measurement: gene expression by microarray

Increased expression (98):
ACP3, ADAM15, AKAP13, ALDH6A1, APLP2, APOC4, ARIH2, ARR3, BST1, CA7, CALB2, CC2D1A, CD37, CD82, CDC42BPA, CEACAM7, CHD3, CLSPN, CSTF2T, CYP27A1, DNAJC4, DUSP2, DUSP6, EIF1, ENPP2,
ERBIN, ERN2, EXOG, FAM153A, FBXO31, FCGR2C, FGL1, FNBP1, FOXJ3, GK, GNA11, GNG3, GPR12, GRK5, HTR4, IL1RAP, IL6ST, ILF3, KCNMB1, KCTD3, KIF3B, LENEP, LMTK1, LRRC37A2, LUZP1,
MAGED2, MAP2K7, MAST2, MBOAT2, MGAM, MID2, MOB3B, MPP2, N4BP1, NIP7, NR4A2, NUP214, OR2S2, PDE8A, PECAM1, PIGZ, PIP4K2C, PLCD1, PLD2, PLEK2, POR, PTBP3, PTP4A1, PTPA, PVR,
RABL6, RPS11, RYK, SAG, SGSM3, SIRPA, SLC10A1, SLC19A1, SLC22A14, SLC39A1, SLC67A1, SPACA9, SPDEF, SULT1B1, TBC1D29P, TDRD3, TNFAIP2, TNFSF13, TTLL5, YJU2, ZC3H7B, ZNF24, ZNF721

Decreased expression (98):
PIEZO1, GOLPH3L, LIMD2, FAM222B, PLPPR3, HINFP, IP6K1, GSR, DUSP12, CRYBB2P1, PKN1, LXN, RGCC, PARG, SEMA4D, MAD1L1, KIZ, SETDB1, CDT1, DPH2, VASP, POGK, TMED1, LMNB1, CD2AP,
PCSK7, PNRC1, ASCC1, PEMT, PMVK, MFF, FBXO46, MT1HL1, MINDY1, GATAD2A, IFNA17, HK1, BLMH, KLHL21, H2BC12L, OXSR1, C11orf68, DDX31, NDE1, ARID3A, KRI1, SNORA21, EDEM1, ADM, ZNF408,
SLC38A12, COG7, ISG15, RPUSD2, TCTN2, SPR, SECISBP2, CD302, UNC93B1, NOL12, CDK9, SMYD5, TNF, GTF2B, NHEJ1, IMPACT, STRA13, LBR, VPS35L, RAB4B, ITFG1, ZNF140, P2RY2, NOD1, DGCR11,
MFHAS1, KDM5C, PLAG1, ASL, SNX6, SHPK, DIABLO, PIK3CA, OGDH, KYAT1, MECR, SUN2, CEP72, TMEM14A, H1-4, DAD1, CTSL, WNT10B, PJA1, ATG4A, SLC7A7, NOL6, DENND5A
